Gene list: Perturb_7825_KD_EIF4A3_SRP108397
Species: Homo sapiens
Database: Harmonizome dataset PerturbAtlas Signatures of Differentially Expressed Genes for Gene Perturbations
Description: KD perturbation targeting EIF4A3 in HeLa cell line (Study accession: SRP108397) (PerturbAtlas)
Set type: gene perturbation
Association: gene-gene perturbation associations by differential expression of gene A following perturbation of gene B
Measurement: gene expression by RNA-seq

Increased expression (2):
- CASP8 (caspase 8)
- MARS1 (methionyl-tRNA synthetase 1)
